Organism: Homo sapiens
Source: Enrichr library LINCS L1000 Chem Pert
Set type: genes differentially expressed after treatment with a drug or compound
Resource: https://clue.io/

Up-regulated or higher (110):
ACKR3 ACOT13 ADCY9 ADIRF ALDH3A2 ALDH6A1 APBB2 ARMCX3 ASS1 ATF3 BCL6 BTG1 C1R C1RL C2CD2 C3 C6orf62 CADM1 CBLB CCN3 CD14 CFB CHI3L1 CLIC3 CPM
CRABP2 CRYAB CTSA CTSO CX3CR1 CXCL8 CYP4B1 DDX17 DHCR24 DNAJB2 EFNA1 EIF1AY EPHX1 FDFT1 FTH1 G0S2 GAA GLUL GM2A GMPR GNS GPC1 GPM6B GPNMB GSTM3
HMGCR HMGCS1 HMOX1 HSPB8 IDH1 INSIG1 JUN KDM5D KLK11 KRT15 KRT23 LY75 MEF2C MME MSMO1 MTSS1 MVP NEU1 NFKBIA NRN1 NTRK2 NUPR1 ORAI3 PCP4 PDGFD
PIK3C2B PIR PROM1 PRUNE2 PSAP PTN RARRES1 RGCC SCD SCGB1D2 SCGB2A1 SCNN1A SELENBP1 SERINC5 SLC11A2 SLC2A3 SLC67A1 SLC6A8 SLC7A7 SNAI2 SOD2 SPP1 SULT1A1 SYBU TENT5A
TNNC1 TNNT1 TPP1 TRIM22 TRIM29 TTC39A VAV3 VTCN1 WIPI1 ZMAT3

Down-regulated or lower (103):
RAD51 ZWINT POLR2I COL4A2 RFC2 ARHGDIB CCNF NCAPG DUSP6 FABP5 CEMIP2 CDC25A CSGALNACT1 ASF1B KRT18 ESPL1 HJURP TPX2 TLR4 CENPF CTPS1 DSCC1 FOXM1 MELK PPARG
CDK1 SPTAN1 AURKB NUSAP1 ELK3 AKAP12 MYBL2 KRT81 ASPM IGFBP4 BUB1 STX1A DNAJC12 KIF14 TARP TCL1A MCM10 MCM7 PA2G4 TXN SNRPF FANCI HMGA1 YKT6 BIRC5
AMD1 RRM2 CCND1 UBE2C TOP2A PLK1 IGHM CTNNAL1 HMGB2 COL4A1 TESC TGM2 DNM1L TMPO SHCBP1 DTL GINS2 IGFBP3 CD24 CXCL13 CENPA FHL1 CENPU MAD2L1 CKS1B
PLAT POLE2 MICAL2 DKK1 THBS1 IER3 PAICS ITGB5 DLGAP5 IGL AURKA MLLT11 MCM4 FKBP11 ACOT7 LTF TRIP13 STMN1 SLC38A1 ATAD2 KRT7 TFPI2 LMNB2 MGLL MKI67
CCNA2 ANP32E IGFBP7

Gene set: LJP005 A375 24H-SB590885-10
